KIF5C
Homo sapiens, CM4AI KOLF21J CRISPRi Gene Perturbation Atlas, Harmonizome

Up-regulated genes (218):
ABCA8 ACKR2 ADAD1 ADAMTSL5 ADCY4 ADGRD2 ADGRF4 AGBL4 ALOX12 AMER3 AOC3 APOA1 ARID5B ARL14EPL ARSF ASB11 ASCL5 ATP7B BFSP2 BHLHA15 BHMT BMP3 C10orf67 C1orf162 CAGE1
CAMK2A CASP4 CASS4 CCDC27 CD8B CDH17 CELF6 CFAP47 CFAP52 CFAP99 CFH CHRM4 CLEC1A CLRN2 CNMD CNPY4 CNTN1 COL5A2 COPZ2 COX6C CRNKL1 CRYAA CSTPP1 CTXND1 CYP2C19
DEFB109B DIPK1C DNAAF6 DPYS DRD1 DUSP13B EFCAB5 ELAVL4 ELOB ENTHD1 FAM161B FGF10 FITM1 FMOD FRAT1 GABRR2 GALP GATA4 GDNF GJD2 GNAL GOLGA6A GOLGA6L4 GPR149 GPR62
GRN GSK3A HAS1 HAVCR1 HHATL HIGD2B HLA-DMB HNF1A HPR HSPA1L HSPB6 HSPB9 HTR4 HTRA3 ICAM4 ICAM5 IFI16 IGIP IL21R IL23R INMT IP6K3 IQCF1 IRX5 ISLR2
ITPKA KASH5 KCNK15 KDM1B LCTL LGALS4 LHX5 LITAFD LRRC36 LYL1 MAB21L1 MAGEC3 MAMSTR MAP1LC3A MARCOL MISP MKX MMP24 MRPL53 MRPL9 MS4A6E MSC MYO1G MYOM3 NAA11
NAIP NANOS3 NAPSA NARS1 NCAN NFIX NHSL2 NKAIN3 NKPD1 NKX6-1 NLGN4X NR1D2 NTSR1 NXPH3 OCIAD1 OLIG1 OR56A5 PADI3 PAGE4 PARP10 PCDHA7 PCDHGB5 PDCD1 PDZRN4 PEAR1
PF4V1 PICK1 PIDD1 PMCH PODXL2 POPDC2 POSTN PPP1R27 PPY PRDM16 PRR14L PRSS21 PRSS57 PVRIG RAMACL RBM20 RHBDL1 RPL10A RPS28 RSAD2 RTL6 RXRA S100P SDR9C7 SELP
SERINC4 SGSM2 SLC17A8 SLC22A1 SLC25A22 SMIM38 SMPD3 SNN SPAG6 SPATA9 SPDYE10 SPMIP10 SPMIP3 SRPK3 ST6GALNAC1 STRN STX11 SUMF2 TCN1 TCTN3 TEKT2 TFCP2L1 TMCO2 TMED9 TOMM20L
TRPC7 TTC24 UGT1A1 UNC119 URAD VMO1 VSIG8 WDR97 WEE2 WNT7B ZAN ZC2HC1B ZGLP1 ZNF19 ZNF222 ZNF34 ZNF436 ZNF705A
